Organism: Homo sapiens
Source: Harmonizome dataset CM4AI KOLF21J CRISPRi Gene Perturbation Atlas
Set type: gene perturbation
Association: gene-gene perturbation associations by differential expression of gene A following perturbation of gene B
Measurement: gene expression by RNA-seq

Increased expression (302):
KLK6, EVPLL, ENTHD1, ST6GALNAC1, KCNJ2, CACNG2, OPLAH, BTN1A1, MST1R, NXPH3, CCDC73, ADAM20, ALG10B, NELL1, ACAN, TICAM2, TAS1R1, TCIRG1, PDCL2, CCDC170, KLK3, NPIPB15, SMIM22, KLHL32, FAM181B,
SYT15B, SEMG1, DUSP8, FAM228A, SLC26A7, P3H4, FIP1L1, MVD, BTN3A3, ACTG2, KNG1, SCG2, WDR87, NPAP1, ALOX15, FGF21, FBXL8, WNT3A, PNMA5, LCN12, MROH6, F2, DPPA3, SHH, ATMIN,
BRICD5, AVP, EIF1AX, MPP4, RTP1, ABCA6, CNDP1, ASPA, XCL1, BATF, CASP4, DDN, PCDHGB3, NOD2, AZGP1, PACS1, COLGALT1, TMEM191B, CDKN2B, RAP2A, NOL3, SIGLEC7, GDNF, RNASE6, CIMIP2A,
GBP6, ZAR1, YIPF7, MCHR1, AVPR1B, CLDN16, PNLIPRP1, OR7C1, KLB, RASD1, IMPG2, SMTNL2, GIPC3, STING1, H1-6, WASL-DT, UBE2L5, ODAPH, DEFB131B, ALKAL1, VXN, TAFA3, CFAP119, MATCAP2, NSG2,
TENT5C, VSIR, CATSPERT, HTR3E, HADH, CD79A, ANXA10, IRF8, VIT, CCDC17, PCDHB10, RAB44, RS1, LOC390937, HBA2, CES3, ENPP7, TMEM235, OR11A1, OR2L5, FAM107A, DYNAP, HNF1B, PRG4, ASIC3,
GDF9, FRK, VCX3B, PGA5, SBSN, NR0B1, S100G, ENPP6, GREM2, PRR35, PPEF1, C8G, SCN3A, SP100, NUTM2A, CHI3L2, PTGDS, PLEKHF2, FGF10, KCNJ15, FRMPD1, IFNE, CD8A, EPN3, NT5DC4,
TF, RHAG, MESP1, SLCO2B1, CYBB, OR9Q1, SAMD9, CSTA, HDAC2, SLC52A1, GOLGA6B, SLC7A9, UBQLNL, MRPS18B, CYP1A1, CTAGE9, PAGE4, BCO1, NANP, FSHR, ZFP92, GFI1B, ARHGAP20, SIAH1, THBD,
PPP1R14D, ALKBH2, DCLK2, BTBD19, RHOJ, SLC25A31, RBP4, ZC2HC1B, RBBP8NL, CD34, PSMD13, CCNI2, CASQ2, GJB6, ETV3L, ITGAX, ITGAL, NLRP14, CFB, OR5A1, OR5A2, DSPP, MYDGF, PITX3, UBXN10,
ANXA8, POPDC2, GGN, OXER1, SERPINC1, DNAH8, ANGPTL6, B4GALNT1, TCOF1, MORN5, ICAM2, CLEC2A, CTSF, ISLR2, VWF, PRSS33, ANKRD30A, CTSS, OR4D1, MED17, TIMM22, VCAN, H3C13, INCA1, IFI27L1,
TAS2R30, ZDHHC6, ZNF701, NUCLEOLIN, MYNN, SHANK3, ZNF527, DCBLD1, ZFAND2B, TNS1-AS1, STX5, DEDD2, GOLGA8N, DCBLD2, CUL5, ABRAXAS2, ANO5, SLTM, TMEM131L, PRDM14, MARK1, SLC39A7, MAP3K7, RXRA, XPOT,
TRAK1, UTP18, CRIPT, EMP2, UBAC1, ADRM1, NPL, ARHGEF2, KCTD3, H4C3, DTL, GATAD2A, PES1, KAT8, ZNF860, ZNF367, SEC23IP, NDUFS6, H2BC18, VHL, SEC63, JDP2, ARHGAP21, BMAL2, ZFHX3,
IMPA2, DNAJC8, GPR158, GADD45G, SLC2A10, KIF22, DCTD, RPS20, VDAC2, MAPK7, MYSM1, MAGOHB, STAT4, PIGV, TAC4, BCAN, ITGB3BP, ZNF699, FUT2, PLD3, FANCG, RHBDL1, DPYSL4, PRPF19, KIF26A,
SSC4D, POU5F1

Decreased expression (117):
- ZNF597 (zinc finger protein 597)
- NEURL1 (neuralized E3 ubiquitin protein ligase 1)
- PYCR3 (pyrroline-5-carboxylate reductase 3)
- PARS2 (prolyl-tRNA synthetase 2, mitochondrial)
- HEG1 (heart development protein with EGF like domains 1)
- CDHR3 (cadherin related family member 3)
- MYBPC2 (myosin binding protein C2)
- PAQR6 (progestin and adipoQ receptor family member 6)
- SLC41A2 (solute carrier family 41 member 2)
- PARP14 (poly(ADP-ribose) polymerase family member 14)
- TMOD1 (tropomodulin 1)
- GPR37 (G protein-coupled receptor 37)
- FRRS1L (ferric chelate reductase 1 like)
- JPH2 (junctophilin 2)
- ANKRD42 (ankyrin repeat domain 42)
- SAXO4 (stabilizer of axonemal microtubules 4)
- NBPF26 (NBPF member 26)
- BCS1L (BCS1 ubiquinol-cytochrome c reductase complex chaperone)
- KRABD3 (KRAB domain containing 3)
- ASB16 (ankyrin repeat and SOCS box containing 16)
- LINS1 (lines homolog 1)
- MAT1A (methionine adenosyltransferase 1A)
- MAST4 (microtubule associated serine/threonine kinase family member 4)
- PMEL (premelanosome protein)
- RFX7 (regulatory factor X7)
- DCUN1D3 (defective in cullin neddylation 1 domain containing 3)
- MAPKBP1 (mitogen-activated protein kinase binding protein 1)
- MTMR14 (myotubularin related protein 14)
- SP110 (SP110 nuclear body protein)
- TAP1 (transporter 1, ATP binding cassette subfamily B member)
- HDAC4 (histone deacetylase 4)
- MYO5C (myosin VC)
- UBAP1L (ubiquitin associated protein 1 like)
- TMEM35A (transmembrane protein 35A)
- AP5M1 (adaptor related protein complex 5 subunit mu 1)
- GABRA2 (gamma-aminobutyric acid type A receptor subunit alpha2)
- LRRIQ1 (leucine rich repeats and IQ motif containing 1)
- C1orf141 (chromosome 1 open reading frame 141)
- LILRB3 (leukocyte immunoglobulin like receptor B3)
- LAMA4 (laminin subunit alpha 4)
- TRIM17 (tripartite motif containing 17)
- CNTN3 (contactin 3)
- IAPP (islet amyloid polypeptide)
- ADAMTS9 (ADAM metallopeptidase with thrombospondin type 1 motif 9)
- ANGPT4 (angiopoietin 4)
- KLHL31 (kelch like family member 31)
- PXDC1 (PX domain containing 1)
- PP2D1 (protein phosphatase 2C like domain containing 1)
- CYP26A1 (cytochrome P450 family 26 subfamily A member 1)
- LCP1 (lymphocyte cytosolic protein 1)
- CD80 (CD80 molecule)
- AMDHD1 (amidohydrolase domain containing 1)
- BMX (BMX non-receptor tyrosine kinase)
- SOX30 (SRY-box transcription factor 30)
- KRT222 (keratin 222)
- CES4A (carboxylesterase 4A)
- PLET1 (placenta expressed transcript 1)
- F2RL2 (coagulation factor II thrombin receptor like 2)
- EMP1 (epithelial membrane protein 1)
- MYOT (myotilin)
- SPHK1 (sphingosine kinase 1)
- ADIRF (adipogenesis regulatory factor)
- OSBPL8 (oxysterol binding protein like 8)
- TRIO (trio Rho guanine nucleotide exchange factor)
- NOS1AP (nitric oxide synthase 1 adaptor protein)
- SRSF4 (serine and arginine rich splicing factor 4)
- ST8SIA6 (ST8 alpha-N-acetyl-neuraminide alpha-2,8-sialyltransferase 6)
- ARNT (aryl hydrocarbon receptor nuclear translocator)
- PLEKHA7 (pleckstrin homology domain containing A7)
- CRKL (CRK like proto-oncogene, adaptor protein)
- CYB561D2 (cytochrome b561 family member D2)
- RALGAPB (Ral GTPase activating protein non-catalytic subunit beta)
- NPR1 (natriuretic peptide receptor 1)
- FOXP4 (forkhead box P4)
- NUSAP1 (nucleolar and spindle associated protein 1)
- CAPN1 (calpain 1)
- ICE1 (interactor of little elongation complex ELL subunit 1)
- NAALADL1 (N-acetylated alpha-linked acidic dipeptidase like 1)
- APOBEC3B (apolipoprotein B mRNA editing enzyme catalytic subunit 3B)
- SPINT2 (serine peptidase inhibitor, Kunitz type 2)
- HERC1 (HECT and RLD domain containing E3 ubiquitin protein ligase family member 1)
- ZNF737 (zinc finger protein 737)
- PGAP2 (post-GPI attachment to proteins 2)
- PDE4D (phosphodiesterase 4D)
- G2E3 (G2/M-phase specific E3 ubiquitin protein ligase)
- PPP1R37 (protein phosphatase 1 regulatory subunit 37)
- UTP11 (UTP11 small subunit processome component)
- CCDC175 (coiled-coil domain containing 175)
- RNFT1 (ring finger protein, transmembrane 1)
- NR1D1 (nuclear receptor subfamily 1 group D member 1)
- MAP4K3 (mitogen-activated protein kinase kinase kinase kinase 3)
- KLHL2 (kelch like family member 2)
- ERCC2 (ERCC excision repair 2, TFIIH core complex helicase subunit)
- SLC25A18 (solute carrier family 25 member 18)
- ELF1 (E74 like ETS transcription factor 1)
- FAH (fumarylacetoacetate hydrolase)
- HPSE (heparanase)
- CTSK (cathepsin K)
- PDE6D (phosphodiesterase 6D)
- NLGN1 (neuroligin 1)
- PURB (purine rich element binding protein B)
- ADAMTS8 (ADAM metallopeptidase with thrombospondin type 1 motif 8)
- SLC9A6 (solute carrier family 9 member A6)
- CPT1B (carnitine palmitoyltransferase 1B)
- TECR (trans-2,3-enoyl-CoA reductase)
- ZBTB48 (zinc finger and BTB domain containing 48)
- LCK (LCK proto-oncogene, Src family tyrosine kinase)
- DCAF7 (DDB1 and CUL4 associated factor 7)
- MRPL46 (mitochondrial ribosomal protein L46)
- GTF3C4 (general transcription factor IIIC subunit 4)
- TRO (trophinin)
- VPS72 (vacuolar protein sorting 72 homolog)
- ARHGAP5 (Rho GTPase activating protein 5)
- CLBA1 (clathrin binding box of aftiphilin containing 1)
- PTGES3L (prostaglandin E synthase 3 like)
- EEF1AKMT3 (EEF1A lysine methyltransferase 3)
- CASTOR1 (cytosolic arginine sensor for mTORC1 subunit 1)

Gene list: HSPB9
heat shock protein, alpha-crystallin-related, B9.  (NCBI Entrez Gene Database, 94086)
